# CPC013 HEPG2 6H-hy-50940-10.0

Organism: Homo sapiens
Source: Enrichr library LINCS L1000 Chem Pert
Set type: genes differentially expressed after treatment with a drug or compound
Resource: https://clue.io/

Up-regulated or higher (95):
ACOX1, ADCY9, ADO, AFF1, AKR1C1, ALDH9A1, ALDOA, ALMS1, ARFRP1, ARHGAP19, ARHGAP22, ASB6, ATP8B2, ATXN2L, CD40, CDH4, CDKN2D, CLEC1B, CLN5, CLTA, COCH, DIMT1, DLEC1, DPT, DTNA,
EFHD1, EID1, ETAA1, FAH, FAM234B, GABRP, GJB3, HAVCR1, HNF4A, HNRNPA3, HUS1, IER3IP1, IFI44L, IGHM, IL12A, IL16, IMPG1, INF2, ING1, INO80B, INPP5D, ITGA2, ITGA8, ITGB4, ITGBL1,
KAZALD1, KAZN, KCNA3, KCND3, KCNQ1, KIF22, KLHDC8A, KNL1, KRT4, KRT5, L1CAM, LDB3, LILRB3, LOC100170939, LOX, LYST, MEST, METTL4, NABP2, NOC2L, NOTCH2, NR0B1, NR0B2, NR4A3, NRSN2,
NUDT7, OR10J1, PDE4DIP, PGM5, PIN1P1, PPP1R7, PRPF18, PTMA, RABEPK, RPAP1, SIGLEC8, SPICE1, SRCAP, TG, TGFB2, TGM2, WFDC8, WWC2, XK, ZNF512B

Down-regulated or lower (87):
- ABCA5 (ATP binding cassette subfamily A member 5)
- ABCA6 (ATP binding cassette subfamily A member 6)
- ABCF1 (ATP binding cassette subfamily F member 1)
- ACTB (actin beta)
- ADCYAP1 (adenylate cyclase activating polypeptide 1)
- ADH5 (alcohol dehydrogenase 5 (class III), chi polypeptide)
- ANGPTL2 (angiopoietin like 2)
- AP3S2 (adaptor related protein complex 3 subunit sigma 2)
- APOE (apolipoprotein E)
- ARHGAP25 (Rho GTPase activating protein 25)
- ARHGAP32 (Rho GTPase activating protein 32)
- ARID5B (AT-rich interaction domain 5B)
- ASB1 (ankyrin repeat and SOCS box containing 1)
- ATP8B4 (ATPase phospholipid transporting 8B4 (putative))
- BAD (BCL2 associated agonist of cell death)
- BCR (BCR activator of RhoGEF and GTPase)
- BTG3 (BTG anti-proliferation factor 3)
- CA4 (carbonic anhydrase 4)
- CADM4 (cell adhesion molecule 4)
- CARMIL1 (capping protein regulator and myosin 1 linker 1)
- CASP3 (caspase 3)
- CCL5 (C-C motif chemokine ligand 5)
- CCND3 (cyclin D3)
- CDH3 (cadherin 3)
- CENPC (centromere protein C)
- COA1 (cytochrome c oxidase assembly factor 1)
- COIL (coilin)
- COL10A1 (collagen type X alpha 1 chain)
- COL9A2 (collagen type IX alpha 2 chain)
- COPS8 (COP9 signalosome subunit 8)
- COPZ2 (coat protein complex I subunit zeta 2)
- CTF1 (cardiotrophin 1)
- CYLD (CYLD lysine 63 deubiquitinase)
- CYP4A11 (cytochrome P450 family 4 subfamily A member 11)
- DAXX (death domain associated protein)
- DDB2 (damage specific DNA binding protein 2)
- DKC1 (dyskerin pseudouridine synthase 1)
- DMAC2L (distal membrane arm assembly component 2 like)
- DNAJA3 (DnaJ heat shock protein family (Hsp40) member A3)
- DNAJC1 (DnaJ heat shock protein family (Hsp40) member C1)
- DNALI1 (dynein axonemal light intermediate chain 1)
- DPM2 (dolichyl-phosphate mannosyltransferase subunit 2, regulatory)
- DUSP4 (dual specificity phosphatase 4)
- EED (embryonic ectoderm development)
- EML3 (EMAP like 3)
- FBXL12 (F-box and leucine rich repeat protein 12)
- FBXL6 (F-box and leucine rich repeat protein 6)
- FKBPL (FKBP prolyl isomerase like)
- FOXA2 (forkhead box A2)
- FOXC2 (forkhead box C2)
- FTCD (formimidoyltransferase cyclodeaminase)
- FTSJ1 (FtsJ RNA 2'-O-methyltransferase 1)
- GYS1 (glycogen synthase 1)
- HDAC6 (histone deacetylase 6)
- HFE (homeostatic iron regulator)
- HGFAC (HGF activator)
- HLA-C (major histocompatibility complex, class I, C)
- HROB (homologous recombination factor with OB-fold)
- HSPH1 (heat shock protein family H (Hsp110) member 1)
- IARS2 (isoleucyl-tRNA synthetase 2, mitochondrial)
- ICAM3 (intercellular adhesion molecule 3)
- IGHM (immunoglobulin heavy constant mu)
- JADE2 (jade family PHD finger 2)
- JMJD6 (jumonji domain containing 6, arginine demethylase and lysine hydroxylase)
- JPT2 (Jupiter microtubule associated homolog 2)
- KLHL21 (kelch like family member 21)
- MAP2K5 (mitogen-activated protein kinase kinase 5)
- METRN (meteorin, glial cell differentiation regulator)
- MNAT1 (MNAT1 component of CDK activating kinase)
- NNT (nicotinamide nucleotide transhydrogenase)
- NRG1 (neuregulin 1)
- NUSAP1 (nucleolar and spindle associated protein 1)
- OXA1L (OXA1L mitochondrial inner membrane insertase)
- PIK3R3 (phosphoinositide-3-kinase regulatory subunit 3)
- PSMD2 (proteasome 26S subunit ubiquitin receptor, non-ATPase 2)
- PSME2 (proteasome activator subunit 2)
- PXDC1 (PX domain containing 1)
- RHOV (ras homolog family member V)
- RPN1 (ribophorin I)
- SH3BP5 (SH3 domain binding protein 5)
- SKIC2 (SKI2 subunit of superkiller complex)
- SMNDC1 (survival motor neuron domain containing 1)
- STAT3 (signal transducer and activator of transcription 3)
- STAT5B (signal transducer and activator of transcription 5B)
- TIMP2 (TIMP metallopeptidase inhibitor 2)
- UBE2J1 (ubiquitin conjugating enzyme E2 J1)
- ZNF586 (zinc finger protein 586)
